Gene set: BRD-K21025364_NVP-TAE226_HEPG2_24_h_1.11_um
Species: Homo sapiens
Database: Harmonizome dataset LINCS L1000 CMAP Signatures of Differentially Expressed Genes for Small Molecules
Set type: small molecule perturbation
Association: gene-small molecule associations by differential expression of gene following small molecule perturbation
Measurement: gene expression by L1000 assay

Increased expression (70):
1060P11.3, AGTR1, AKR1C3, APOE, AQP9, BDH1, CBS, CCL4, CP, CTSD, CYBB, CYFIP2, DHRS3, DPYD, DST, EDNRB, ELOVL5, ERBB3, FBP1, FLI1, FMO3, FMO5, FOXN3, GPR137B, GREM1,
HNMT, KCNMA1, LEF1, LIMCH1, LOX, LY96, MAF, MAFB, MCTP1, MS4A4A, NEFL, NIPSNAP1, OXTR, PAPSS2, PCK2, PDZK1IP1, PHGDH, PLA1A, PNMA2, PON3, PRKCA, RASGRP1, RBKS, RIPOR2, SCP2,
SLC39A8, SLC67A1, SLC7A1, SLC7A11, SLC7A7, SMPDL3A, SNHG32, SPAG16, STC1, STS, TFPI, TGM2, TLR4, TRIB2, TST, TWF2, UGT2B15, UGT2B28, VNN1, ZMAT3

Decreased expression (47):
ACD APMAP AREG CADM1 CAV1 CAVIN1 CCNA2 CCNE2 CD24 CLU DCN DHRS2 DLK1 DONSON EIF5A FABP5 FST GINS2 H2BC8 HES1 HOPX IGHM ISLR JAM3 KIF20A
KRT19 LGALS3BP MCM2 ME2 MELK NPTX1 ODC1 PLA2G2A PLAGL1 S100P SCD SERPINE2 SLC5A6 SLN SOX9 TACSTD2 TMEM97 TPSAB1 TPSB2 TUBB3 TUBB4B VDAC1
